Set: CPC002 HA1E 6H-t 0901317-10.0
Species: Homo sapiens
Database: Enrichr library LINCS L1000 Chem Pert
Set type: genes differentially expressed after treatment with a drug or compound
Resource: https://clue.io/

Up-regulated or higher (151):
HTR3A, THAP9, KHDRBS3, GCLC, RETSAT, TCP11L1, REEP4, RBKS, CEP76, PMP22, PSMD10, NPEPL1, TAPBPL, HAVCR1, PSG3, TRBV10-2, KIAA0894, DCAF11, IGF2BP2, PPP1CA, TPI1, AAK1, KIF22, MARS1, RAF1,
ADGRG1, DICER1, IGF1R, HHLA1, IFT122, KATNA1, ST3GAL6, DYNC1LI2, DTL, RREB1, ITGB3, TAFAZZIN, HSPG2, USP15, KCNMA1, WSB2, KNG1, LAMC3, HUS1, CUL9, UBR7, DTX2, MSX1, EPS8, PNLIPRP2,
CPD, ACSF2, PRPF18, ZWILCH, TEAD3, IER3IP1, RPA1, NPM1, ETS1, IL16, LAMP2, IGKC, IL17RC, KAT8, HACL2, YME1L1, KCND3, HTR2C, TJAP1, OGT, MEIS3P1, BRD3OS, PKLR, PTMA, TGM2,
CTNNAL1, DTNA, TADA3, TM2D3, PIP4K2A, TXNRD1, MLEC, HMBS, WNT7A, TBC1D1, IMPG1, HMGA2, NR4A2, PATJ, NRXN2, NR2F6, SIGLEC8, NPAS2, NBR1, KLHL9, RARB, AKAP13, CTSL, NPRL3, CXCR5,
SPICE1, PPP1R14B, PLCE1, PSORS1C2, NPBWR2, CALHM2, ULK2, BAG3, NPDC1, NCR3, IGHM, ABCA4, IFNW1, EPHX2, NRP2, PIGC, ITCH, NR2E3, SERPINB13, UCP3, SOS2, PHKA1, MYCBP2, ACAA2, ITSN1,
DUSP6, CXCR4, NQO2, IFI44L, PGAM1, CAPRIN1, PLXNB2, SLC25A13, ITPR1, IDUA, ABCC6, NR4A3, NFKBIB, KCNA2, KRIT1, HUNK, SEC63, NPTN, EPM2A, JMJD7, ARID4B, AASS, CXCL2, SMC3, HSPA14,
IQGAP1

Down-regulated or lower (40):
- ABLIM1 (actin binding LIM protein 1)
- ADCY2 (adenylate cyclase 2)
- AKR1C1 (aldo-keto reductase family 1 member C1)
- ALPL (alkaline phosphatase, biomineralization associated)
- ANO10 (anoctamin 10)
- ARPP19 (cAMP regulated phosphoprotein 19)
- ATF7IP (activating transcription factor 7 interacting protein)
- ATG3 (autophagy related 3)
- ATXN7L1 (ataxin 7 like 1)
- B4GALT7 (beta-1,4-galactosyltransferase 7)
- BABAM2 (BRISC and BRCA1 A complex member 2)
- BCAT1 (branched chain amino acid transaminase 1)
- BCL7A (BAF chromatin remodeling complex subunit BCL7A)
- BCLAF1 (BCL2 associated transcription factor 1)
- BMP2K (BMP2 inducible kinase)
- BPESC1 (blepharophimosis, epicanthus inversus and ptosis candidate 1)
- BUB1 (BUB1 mitotic checkpoint serine/threonine kinase)
- CACNB1 (calcium voltage-gated channel auxiliary subunit beta 1)
- CAPN1 (calpain 1)
- CCNF (cyclin F)
- CD7 (CD7 molecule)
- CDK5RAP3 (CDK5 regulatory subunit associated protein 3)
- CELSR3 (cadherin EGF LAG seven-pass G-type receptor 3)
- CEP83 (centrosomal protein 83)
- CLDN7 (claudin 7)
- CNTNAP1 (contactin associated protein 1)
- CPS1 (carbamoyl-phosphate synthase 1)
- CPS1-IT1 (CPS1 intronic transcript 1)
- DEPDC5 (DEP domain containing 5, GATOR1 subcomplex subunit)
- DNAL4 (dynein axonemal light chain 4)
- EGR4 (early growth response 4)
- FAM163A (family with sequence similarity 163 member A)
- FXYD5 (FXYD domain containing ion transport regulator 5)
- GAP43 (growth associated protein 43)
- GMIP (GEM interacting protein)
- GNL3L (G protein nucleolar 3 like)
- HADHB (hydroxyacyl-CoA dehydrogenase trifunctional multienzyme complex subunit beta)
- TNFRSF4 (TNF receptor superfamily member 4)
- ZNF287 (zinc finger protein 287)
- ZSCAN12 (zinc finger and SCAN domain containing 12)
